# CA-54-WJ96_0.1uM

Organism: Homo sapiens
Source: Harmonizome dataset NIBR DRUG-seq U2OS MoA Box Gene Expression Profiles
Set type: drug perturbation
Association: gene-drug perturbation associations by differential expression of gene following drug perturbation
Measurement: gene expression by RNA-seq

Dose=0.1uM, (5-Hydroxyindolo(1,2-a)quinazolin-7-yl)acetic acid, Casein Kinase II (CK2) Inhibitors targeting CSNK2A1, CSNK2A2, CSNK2B (Novartis, 447682)

Increased expression (48):
- RPLP1 (ribosomal protein lateral stalk subunit P1)
- RPS27 (ribosomal protein S27)
- RPS29 (ribosomal protein S29)
- RPLP2 (ribosomal protein lateral stalk subunit P2)
- S100A2 (S100 calcium binding protein A2)
- RPL38 (ribosomal protein L38)
- C19orf33 (chromosome 19 open reading frame 33)
- RPL18A (ribosomal protein L18a)
- NDUFA9 (NADH:ubiquinone oxidoreductase subunit A9)
- RPS21 (ribosomal protein S21)
- RPS3 (ribosomal protein S3)
- RPS10 (ribosomal protein S10)
- RPL18 (ribosomal protein L18)
- UQCR11 (ubiquinol-cytochrome c reductase, complex III subunit XI)
- UBL5 (ubiquitin like 5)
- FAU (FAU ubiquitin like and ribosomal protein S30 fusion)
- MLF2 (myeloid leukemia factor 2)
- MT1E (metallothionein 1E)
- UQCR10 (ubiquinol-cytochrome c reductase, complex III subunit X)
- RPL37 (ribosomal protein L37)
- S100A6 (S100 calcium binding protein A6)
- RPS13 (ribosomal protein S13)
- NDUFA11 (NADH:ubiquinone oxidoreductase subunit A11)
- RPLP0 (ribosomal protein lateral stalk subunit P0)
- RPL35A (ribosomal protein L35a)
- RPL19 (ribosomal protein L19)
- RPS27A (ribosomal protein S27a)
- RPL37A (ribosomal protein L37a)
- RPS19 (ribosomal protein S19)
- ROMO1 (reactive oxygen species modulator 1)
- COX8A (cytochrome c oxidase subunit 8A)
- ATP5MF (ATP synthase membrane subunit f)
- NDUFB10 (NADH:ubiquinone oxidoreductase subunit B10)
- ATP5F1E (ATP synthase F1 subunit epsilon)
- ATOX1 (antioxidant 1 copper chaperone)
- RPL27 (ribosomal protein L27)
- TRIM64 (tripartite motif containing 64)
- RPL31 (ribosomal protein L31)
- MYL12B (myosin light chain 12B)
- NDUFA2 (NADH:ubiquinone oxidoreductase subunit A2)
- COX6B1 (cytochrome c oxidase subunit 6B1)
- SSR4 (signal sequence receptor subunit 4)
- MRPL14 (mitochondrial ribosomal protein L14)
- GSTP1 (glutathione S-transferase pi 1)
- MRPL33 (mitochondrial ribosomal protein L33)
- SPANXB1 (SPANX family member B1)
- RNF223 (ring finger protein 223)
- C5orf46 (chromosome 5 open reading frame 46)

Decreased expression (33):
RPL11 MYL6 RXYLT1 NFKBIA MAGED1 ZNF740 ATRIP DHRS2 CDC20 SENP1 PMEPA1 PKM RBFA HRNR SUV39H1 CMTM3 PPDPF EEF1D VAMP2 PPM1G MYL6B NSMCE3 IFNGR1 FZD1 KCNH8
SRSF10 CNN2 LRRC37B RPL4 ESYT1 CCNL2 SPG21 FBXW5

Link: https://pubchem.ncbi.nlm.nih.gov/compound/447682
